Gene list: BRD-K40697889
Species: Homo sapiens
Database: Harmonizome dataset LINCS L1000 CMAP Chemical Perturbation Consensus Signatures
Set type: small molecule perturbation
Association: gene-small molecule associations by differential expression of gene following small molecule perturbation
Measurement: gene expression by L1000 assay

Increased expression (237):
POP7, MRPL46, C1QTNF3, CDC45, STIMATE, H4C1, WDR73, H2BC13, HOXD9, CGB3, SLC24A3, FANCI, CADM1, RNF185, PPCDC, TSKS, HTR2B, GNLY, TIAM2, GPR157, FGF13, ALOX15B, RBFA, PSMA4, OR11A1,
MRPS11, CEP63, NDE1, LIMK2, ZNF839, ABHD11, ZBTB25, BMP2K, PSPC1, BRCA1, UQCR10, MTIF2, PILRA, CENPM, SPR, KCNMB4, CYB561D2, CORIN, NDUFB2-AS1, CRLF2, ADPGK, SQOR, SNX10, RNASEH1, XPA,
NSUN3, CHAF1B, AJAP1, ACR, PAGE4, ZNF770, SPINT3, ORC5, MRPL40, THG1L, MC4R, RPP38, IFFO1, CLMN, R3HCC1L, EOLA1, NKAPD1, PRIM1, CAPN11, EOLA2, HEXA, PLGRKT, CENPX, TUBBP5, IQCH,
LOXL3, SHCBP1L, HOXA11, CHMP4A, EPN3, COMMD4, ZNF8, SLC35E3, PTGER3, MYO19, SLC4A8, FKBP6, INTS14, IQCB1, MME, CCN6, OMD, PWP1, PRND, ITPKA, NBL1, LYZL6, CIAPIN1, SECTM1, NHERF4,
AVPI1, PVT1, SEC11A, ZSCAN2, PMAIP1, OGN, AGBL2, TRIP4, TEDC2, CCDC51, RBMX2, MTNAP1, SYTL2, RAD51, CDH10, RASAL1, IDO1, XPO4, CHRNA6, USP3, C1orf174, MRPL16, CDH4, SPOCK1, DHRS2,
MTHFS, POLM, SNAPC5, UQCR11, TAS2R1, CDH9, CRYBB2P1, PIGL, STXBP6, OR2J3, WNT2, MAGEC2, GFM1, LILRB2, ZBED1, PARPBP, MRPL57, FCGR3B, FAM111A, POF1B, ISLR, SERINC5, RAD51C, CEP72, DDX10,
DPP6, MRPS31, AP3S2, NDUFA6, NUDT2, C10orf95, PCTP, KIR3DL1, CPVL, PDX1, XCR1, SNHG20, EBLN2, ZSCAN16, CMAS, OXLD1, PDIA2, H2AC8, R3HDM2, CILP, ZC3H14, TBC1D9B, DPEP3, TRMU, CASP1,
PIK3C2B, GEMIN6, PCDHGB5, COCH, DDX42, TMEM186, GPR153, LINS1, BEST1, ARSF, NUBPL, PPM1A, PYROXD1, POLQ, KCNMB2, SMO, SERPINA1, CTRL, FCGR2A, LAD1, LEPROT, ATF5, JAK2, GLB1L2, TIPIN,
NEIL3, HELLS, SKIC8, HMGXB3, ERAP2, LDAH, PKDREJ, ZMPSTE24, CEP57, SPAG11B, EXO1, RTCB, RAB15, MYO5C, FAM153A, PLA2G7, NUDT9, ZWILCH, KIF24, TTC12, RFC3, PLXNC1, CPA2, ALOX12, ENTREP2,
FAABTP, CEP170B, DAAM1, ZBTB44, MOK, SLC31A2, GPATCH2, SFMBT1, PICK1, MOB3B, HOXC4, JADE3

Decreased expression (176):
ICAM3, DDR2, MAP1B, NTRK2, ATP1A1, COL4A1, COL6A1, SMPD1, BCKDHA, FTL, AGT, FERMT2, PLPP3, SRGN, PCYOX1, FCER2, PCOLCE, ACTA2, CCDC68, S100A7, SERPINH1, LEPR, ARMCX2, VIM, NAV2,
STXBP1, CD22, TIMP4, SEL1L3, CCND3, CYP3A4, AVPR1A, ATP6V0A4, SMARCA1, ANP32E, TPST2, ENDOD1, RBMS3, UBAP2L, HAMP, TNC, KRT75, MYO6, SORT1, SIX2, RAB1B, ATP13A3, NUDT3, POGK, EFHD1,
EIF4G1, PIP4K2B, MAPRE3, PAPPA, LRRC8B, AQP1, S100A9, AQP5, LTB, PMP22, HLA-B, RGS16, PPP1CA, RNASE6, PJA2, UST, ENG, TP53BP2, COX7A1, GTF2E2, LRP5, NFIX, PPME1, ABCF3, TRIM31,
COL3A1, GREM2, ENTPD7, ELN, MAP3K5, CLTA, PTPN6, PBX3, SF3B4, ADAMTS1, PEX19, PPFIA4, PEX6, DPP3, TTC3, B4GALT1, TBC1D13, RSBN1, CLEC3B, ALDH6A1, FLOT1, MAN1C1, LIMA1, SOCS3, CCL21,
TADA3, HIP1, ARPC4, EHD2, CSF1, ADGRF5, ITGAV, AK1, DCTN5, COL4A3, UBE3B, ZFP36, MID1IP1, DDAH2, CNN3, AFF3, ANXA6, RCAN2, SART3, DUOX1, MSN, RGS3, LDLRAP1, TTLL1, EPHA2,
NES, AMELY, ETFB, RET, RAP1A, RBM14, HTATIP2, GBP2, RARA, SLC9A7, PSMC4, RGN, UXT, RELA, FIBP, PPP6R3, KCTD12, ASAP3, HSD17B3, PIH1D1, GSR, KCNQ1, SLC17A5, VEGFC, RHOBTB3,
LAPTM5, CXCR4, TIMP3, POLR3D, EIF4H, STEAP3, KDM2A, CWC25, HADHB, PLOD1, SLC29A2, MEN1, STIM1, DNASE1L3, ILRUN, CDK9, LUM, GALNT7, CDH11, RCAN1, IL6ST, CACNA2D1, ACTC1, FYN, TNFSF13,
NDFIP1
